Set: Rifapentine-75 mg/kg in Corn Oil-Rat-Kidney-3d
Species: Rattus norvegicus
Database: Enrichr library DrugMatrix
Set type: genes differentially expressed in rat or human cells and tissues after a compound
Resource: https://ntp.niehs.nih.gov/drugmatrix/

Up-regulated or higher (352):
Aadat, Abca2, Abcb10, Abhd14b, Abt1, Acaa2, Acadl, Acsm2, Acss2, Acta2, Adi1, Adora3, Ahcy, Akr1a1, Akr1b15, Akr7a3, Akt1, Ankrd13a, Anxa1, Ap2m1, Apoo, Arf4, Arid2, Arl1, Arl8b,
Armc5, Atp2b1, Atp5f1d, Atp5mc3, Atp6v0e2, Atp6v1c1, Atp6v1c2, Atp6v1h, Atrnl1, B3galnt1, Baat, Bach1, Banf1, Bsg, C13h1orf115, C1qa, C1qb, C7h8orf82, Ca2, Calm2, Capn15, Cbs, Ccn2, Cct8, Cd74,
Cdc5l, Cdh1, Chchd4, Chkb, Chst10, Cib1, Cic, Cisd1, Cldn3, Clta, Cmtr1, Cnn3, Cnppd1, Col6a3, Copb2, Cops6, Cox19, Csnk1d, Ctsf, Ctsh, Ctsl, Cyb5a, Cyp26b1, Cyp2e1, Dao,
Dapk1, Ddi2, Ddx6, Decr1, Depp1, Diaph1, Dnaja2, Dohh, Dpm2, Dpp7, Dpys, Dusp2, Eef2, Eif4a1, Eln, Emc3, Erp29, Espn, Ethe1, Ezr, Faap24, Fam107b, Fam120a, Fbl, Fbln5,
Fbxo9, Fbxw11, Fmo1, Folr1, Foxa3, Fth1, Fxyd2, G0s2, Gadd45a, Gamt, Gbe1, Gclc, Gda, Ghdc, Glod5, Gng13, Gnmt, Gpr21, Gpx3, Grhpr, Grpel1, Gsta2, Gsta3, Gstp1, Gucy1b2,
Guk1, Haao, Hadh, Hcfc1r1, Hmga2, Hmgn1, Hpgd, Hprt1, Hrg, Hsd11b2, Ibsp, Id2, Idh3g, Igfbp2, Igfbp5, Immt, Inhbe, Ip6k1, Irf2bpl, Irf7, Ivd, Kank1, Kcna2, Kdelr1, Khk,
Klf7, Klf9, Klk1b3, L3hypdh, Lage3, Lamp1, Lamtor2, Laptm4b, Ldhal1, Lgals3bp, Lman1, LOC100125365, Lsm10, Lyz2, Maged2, Mbd3, Me1, Med1, Mfn2, Mgat1, Mgat3, Mgp, Mgst1, Mif, Mkln1,
Mmp2, Mpst, Mrpl16, Mrpl28, Mrps16, Mrps24, Mrps33, Mrps35, Mrps5, Mrps7, Msrb1, Myh9, Myo9b, Nap1l4, Nat8f3, Ndufa10l1, Ndufa5, Ndufb10, Neurl2, Nfib, Nit1, Nlgn2, Nomo1, Nptxr, Nrep,
Oas1k, Odc1, Osgin1, Pabir1, Pan3, Pck1, Pcsk7, Pebp1, Pecr, Per1, Perp, Pfdn5, Pgap6, Pgk1, Pklr, Plat, Plpp3, Pmpca, Pnrc1, Poll, Popdc2, Ppp1ca, Ppp1r1b, Ppp2cb, Ppp3ca,
Ppp4r3a, Prlr, Proc, Prpsap2, Psma4, Psmb4, Psmc2, Psmd12, Psmd3, Psme1, Psme2, Pth2r, PTHR1, Ptpa, Ptpn18, Purb, Pxmp2, Pxmp4, R3hcc1, Rab29, Rack1, Ran, Rarres2, Rbbp7, Rbis,
Rcor1, Ren, Retsat, RGD1561181, RGD1564906, Rhcg, Rhoc, Rin2, Rnf128, Rnf19a, Rpl10, Rpl29, Rpl32, Rpl39, Rps10, Rps11, Rps15, Rpsa, Rrp7a, RT1-Da, Rtl8a, S100a16, Sccpdh, Scn4a, Scnm1,
Scoc, Scrn2, Secisbp2l, Selenbp1, Sgta, Slc22a1, Slc22a12, Slc22a2, Slc25a25, Slc38a2, Slc38a3, Slc6a18, Slc7a12, Slpi, Smad5, Spp1, Spsb1, Ssr2, Stmn1, Stn1, Stx7, Sult1c2a, Tacr1, Tagln, Tagln2,
Taldo1, Tff3, Tfrc, Tgm2, Tmem176a, Tmem205, Tmem252, Tnf, Tob2, Tor1aip1, Tpt1, Trak1, Trappc1, Trappc2, Trappc6a, Trir, Tsc22d1, Tsc22d4, Tsku, Tspan1, Tst, Ttc1, Tuba1b, Txndc12, Tyrobp,
Ube2z, Ubl3, Ugdh, Uhrf2, Umod, Uqcc2, Vdac2, Vdr, Vegfa, Vipr1, Vps29, Vps51, Washc3, Wbp2, Wdr18, Wfdc2, Xpo7, Xylb, Yipf1, Ywhag, Zeb1, Zfc3h1, Zfp133, Zfp219, Zfp36l1,
Zfp644, Zhx1

Down-regulated or lower (248):
Acad8, Acadm, Acsl4, Acy1, Auh, Alas2, Aldh6a1, Ankrd13c, Anp32a, Anp32e, Apcs, Apoe, Aspa, Atp1b1, Atp5f1a, Atp5mc1, Atp5mc2, Atp5pb, Atp5po, Atp6ap2, Bkgd, Bri3, Bzw1, C17h6orf62-ps1, C18h18orf32,
C1galt1c1, C1h11orf58, Ccdc47, Ccl6, Cdo1, Cept1, Ces1c, Ces1e, Chchd3, Churc1, Ciapin1, Cisd3, Clp1, Cltrn, Cmpk1, Col4a5, Comt, Cops9, Crtap, Cryz, Ctnnbl1, Cxcl12, Cycs, Cyp4a8, Dcxr,
Ddc, Ddx27, Defb1, Degs1, Dio1, Dlat, Dlgap4, Dstn, Dus1l, Dusp7, Eci3, Egf, Ehd1, Emc10, Epcam, Ephx2, Fads3, Fahd1, Fbxl5, Fibp, Fmc1, Galnt11, Gatm, Gdi2, Gga3,
Gipc2, Glb1, Glul, Gnpnat1, Golga7, Grn, Hacl1, Hao2, Hexa, Hmgb1, Hnrnpk, Hsbp1, Hspa8, Hspe1, Iah1, Igsf11, Ilk, Inmt, Irak2, Itm2c, Ivns1abp, Jade1, Kiaa1191, Klc4, Pnp,
Krt7, Lactb2, Lamp2, Ldha, Ldhb, Lix1l, Lmbrd1, LOC103690178, LOC302085, LOC685548, Lrp2, Lrpap1, Ltap1, Man1b1, Mat2b, Mesd, Mpc1, Mrfap1, Mrpl15, Mrpl18, Mtarc2, Mtch2, Mtmr6, Ndel1, Ndfip1,
Ndrg1, Ndufa3, Ndufb11, Ndufb7, Ndufb8, Nedd4, Nit2, Nme2, Nnt, Npc2, Npm1, Nr1h4, Nudt16l1, Nudt7, Osbpl9, Oser1, Ostf1, P4hb, Pah, Papolb, Pbld1, Pccb, Pdcd6ip, Pdlim1, Pgrmc1,
Phb2, Pigo, Plekhb2, Plpbp, Ppp1cb, Ppp1cc, Ppp1r1a, Ppp2r1b, Prdx1, Prelid1, Prodh2, Prph, Prss8, Psma2, Psmd2, Psmd4, Psph, Ptcd3, Ptpro, Ptrh2, Pttg1ip, Pyroxd2, Rab11a, Rbp1, RGD1565889,
Rida, Ripk4, Rmnd5a, Rnf10, Rpl12, Rpl21, Rpl23, Rpl6, Rps17, Rps19, Rps6, Samm50, Sdcbp, Sdhb, Sdhd, Selenop, Sema6a, Sephs2, Serp1, Sesn1, Slc22a5, Slc25a10, Slc25a3, Slc25a30, Slc27a2,
Slc3a1, Slc3a2, Slc4a4, Slc7a7, Slc7a9, Smim7, Smpd1, Snw1, Snx6, Sod1, Sod2, Son, Sostdc1, Sparc, Spc24, Spp2, Sptbn1, Srm, Srsf5, Sumo3, Supv3l1, Sypl1, Tceal9, Tcp1, Tgoln2,
Thada, Thnsl2, Timm13, Timm17a, Timm23, Tm9sf2, Tmbim6, Tmed2, Tmed7, Tmed9, Tmem183a, Tmem256, Tmem50a, Tmlhe, Tns1, Tram1, Tspan3, Txn1, Ufsp2, Uso1, Vps37a, Wsb2, Zfp36l2
